TMEM203
Homo sapiens, CM4AI KOLF21J CRISPRi Gene Perturbation Atlas, Harmonizome

Up-regulated genes (192):
SERPINA10, MCF2L2, PLET1, HIGD1C, CD274, CTCFL, CRTAM, GPRC5A, ALX4, GPR75, TTC23L, LAPTM5, SLC46A3, LAMP5, CYP4V2, WNT10B, CHRM4, UBA7, AGAP2, ATP8A1, HBZ, PADI4, FAM161B, PTGER3, DYDC1,
ACAN, SCN10A, FMOD, SCNN1G, IMPG1, SLC4A1, CCDC68, GPR22, GAR1, PTPN22, VASP, TBX3, FSTL3, ZNF331, RFXANK, SCGB3A1, SPHKAP, POTEJ, KIAA0319, PGAM4, PICALM, CPA5, GPR132, PCDHGA4, MAJIN,
GJA3, F2RL3, CD93, ADAD2, DND1, MYOCOS, TNFRSF19, NOTUM, PRM1, TUBB1, UTS2B, NMUR2, SPDEF, LHX2, ADH1A, TEX38, C11orf16, FUZ, CASP5, TCF20, ZBTB42, FAM9C, OR5AU1, P2RY10, YLPM1,
GABRR1, ZNF77, ATP9A, ADGRL4, GYPB, RAB36, DIO1, RERGL, OR51I2, TOMM20L, HUS1B, DMRTB1, MLC1, OPN5, TAT, LY6L, LRTM3, MAGEB1, SPP2, COL19A1, CREB3L3, PLEKHH1, CPLX3, ROM1, ACKR3,
LONRF3, SETMAR, LRRC37B, PCDHA7, AVPR1B, MYL3, ST6GALNAC6, TEX101, MYOC, SMIM5, RHOQ, DNTT, RNF139, URAD, SBSN, EPX, TBC1D28, TCHH, CD244, MB, PROZ, SPDYE6, GALNT16, VMAC, FAM133A,
H3-5, GJB3, FKBP1C, DHRS7C, SLC51B, TPPP, ST6GALNAC4, DEGS2, MORC1, ZMYND11, GRAPL, TAS2R3, LITAFD, MALL, HMCN1, MELK, ROPN1L, CARD16, PLIN1, HRG, OR52N4, TDRD6, RTN4RL1, GPAT2, CIMAP1A,
ELOVL3, DNASE2B, ZPLD1, SLC6A4, SOAT2, CST4, SLC4A4, FOXE1, AVEN, BTBD16, PTH1R, NELL2, CNGB1, CCDC198, IRF4, E2F2, ROPN1B, HTR1B, HTR3C, FAM107A, CFB, NDUFB3, DUOX2, TOR1AIP2, SLC30A10,
CLDN14, GSC, ALDH8A1, RTL5, SLC23A3, CALML6, SNX24, CTXND1, SYNE3, PCDHB11, KCMF1, MS4A6E, NPC1L1, WDR97, LTBP4, NCR3, FFAR1
